# CRCGN015_MCF10A_48H:P06

Organism: Homo sapiens
Source: Harmonizome dataset Carcinogenome Chemical Perturbation Carcinogenicity Signatures
Set type: small molecule perturbation
Association: gene-small molecule perturbation associations by differential expression of gene following small molecule perturbation
Measurement: gene expression by L1000 assay

doxorubicin 10.89 um perturbation at 48 h in MCF10A (Carcinogenome)

Increased expression (1000):
BZW2 PIK3R5 LGI2 DLK1 HOXC5 CRMP1 RNF25 PTGIR PGLYRP4 TNFSF8 HROB PAX1 KRT83 PRKCE FAM117A DRD5 WIF1 CNMD GNG13 NXF3 NDOR1 NXPH3 GRPR CETN1 PDLIM1
DNAJC17 ZNF253 PCDHGA10 CACNG2 DNAH6 ARRB2 SEMA7A ANKRD37 PSKH1 HAND2 PCOLCE SPINT4 PCDHGA9 LHX3 RARG AMHR2 TMEM143 GNB3 SYN1 MIER2 TPSD1 TFAP4 CENPO ZNF197 ZFPM2
PRH1-TAS2R14 PYHIN1 CFAP69 IHH ARPIN-AP3S2 DUSP11 ZNF816 SIGLEC9 OR5I1 HTR1E SALL2 OR10H3 CALHM2 CNNM2 FEV SMG9 GFRA4 POMC COLEC10 OR1G1 SOX5 SPMAP2 PDE1B IQSEC3 DAO
ADAM30 SPATA6L KCNJ6 GPR21 INHBC BEST2 ARID3B NTSR1 DHRS2 ASCL3 CRYGB GHRHR VWA7 VENTX FRS3 ZNF671 SMIM41 ST3GAL2 ASIC2 HGFAC GRAP2 MED9 CEACAM4 SLC5A2 HTR1B
SHC3 E2F2 SHOX CHRND MTMR10 CASR SPTBN5 SOX21 PROP1 HLX UNC5C GPR162 TAS2R4 CDT1 TP73 WDR62 SERPINF2 LFNG PRR3 OR1D2 CAMK1D SLC18A1 LAIR1 GRIN2A NYX
GPR3 PAX7 THOC6 CCDC71 TFDP2 CACNA1F PICK1 CHRM2 SLC9A3 FKBP6 BMP10 GPRC5D NCR1 KIF26B HS6ST1 DNAH17 KIR2DS4 PRSS53 CCDC134 CNOT3 TAF6L RPUSD2 NHLH1 DNASE1 TGFB3
CD80 TBC1D17 OR2H1 GUCA1B SLC4A5 B3GAT1 CBL RAB40C TMPRSS6 ITIH1 CBX2 ARHGAP44 SDC2 REM1 NPY4R2 LRRC15 IL25 RRH AIPL1 SARM1 CIITA LUZP4 MED22 CCDC169-SOHLH2 TLL2
SGF29 TOM1L2 IL36A PLEKHA8 TEC OR10J1 LRRN2 AMBN PNMA3 ZNHIT2 FSHB GBX1 TRPM8 PTPRN LOC102725023 MOCS1 HINFP SIGLEC5 LRRC32 GRM2 VAV1 COL6A1 GABRQ KCNA1 KRTAP5-3
BFSP2 ZNF154 CA5B TET3 TAS2R13 POM121L2 FES KIR3DL3 KCNJ5 PROZ NKX2-1 CHRM5 CCNJL NDST2 CPLANE2 GOLGA6B NCR2 MAPK8IP2 AMT DENND2A TBCEL MPIG6B TSHB OR1A1 ZNF175
DUSP9 ZNF93 ETV3 INSL5 SLC24A4 FSTL4 IL13 CIBAR1 GPR132 RAPGEF1 OR2S2 GIPR FGF23 CRYBB1 GLT8D2 CCDC33 ZP2 GPR63 CCDC177 RIMBP2 INKA2 SCN4A CRYBA4 KIAA1614 EMX1
APOL5 ICAM5 ADAM21 ZNF629 ZNF507 OGFOD2 WNT6 PARP11 RAB43 EMC9 DRP2 ZNF688 ANKRD34C AGTR2 EGFL6 ST8SIA5 ZNF821 ZNF132 CEP41 DPF1 ASGR2 DCAF15 COL19A1 IKZF2 P3H3
DNAAF3 EDA2R ACVR2B SLC8A2 GJB4 CCL16 C3AR1 KIR2DS2 ADAM11 MEPE EFR3B SERPIND1 KCNH4 MAT1A RAD54B PIK3CA NKX2-5 GNAT1 DOK3 TLN2 TRPM2 HMX1 CHRNA6 KCNJ1 ZNF74
MYO16 RASA4B IL1RAPL2 KCNC1 TMEM223 MAGEL2 GHRH CD74 CRYBB3 DKKL1 DRD2 PMFBP1 NGF EDC3 MYO19 NEUROG3 TRPV5 DRC3 CHRNB2 HTR1A NTN1 CLDN14 ADAM29 PITX3 FN3K
BRS3 HCN4 ZPBP RFX1 ANKRD44 ZNF79 WRNIP1 NCAPH2 AMN CNGA1 ONECUT1 SNAPC2 CLEC5A DLEC1 UCP1 SIGLEC6 OVOL3 TUBA8 OPRD1 IFT46 CT55 S1PR5 KIFC1 NMBR HNRNPC
KIF25 ELP4 B4GALNT1 GEMIN7 S1PR2 FAABTP PPP5C GJC2 PRDM5 SSTR4 SYNGR4 PRMT7 DNAH7 FGF16 RCVRN SLC5A7 ARR3 TMEM8B NR6A1 SLC15A3 PCDHB1 OBP2A DIPK2B MAP3K19 NTN3
DNAI4 GAL3ST4 NEUROD2 CHRNE TACR3 UPK1A KIR3DL1 SRCAP PRLH GFM1 IL12A DFFB SNED1 AQP8 STIMATE PCDHGA8 NHERF4 PDGFRA FKBP8 ART4 PRSS50 IFNA21 EYA3 LINC02210-CRHR1 KANSL3
MYO3A ZIM2 ZBTB44 APBB1IP GSTM2 PSPN RDH8 TSNAXIP1 LILRB5 TRAIP HIRIP3 BMP8A SDK2 PFKFB1 RANBP3 THRB LSM14B NXPH4 DCC OR1E2 DRC4 TEDC2 GPR31 DAGLA PTGER1
SYNPO2 GPR12 TREML2 DNAH3 SEMA6B KCNC4 MASP2 ARHGAP22 EFNB3 TEX15 SV2A IKZF1 HHLA1 ZNF668 ZNF835 TRPM6 SLIT3 GRIK3 WDR46 SLC22A14 IL9R CHST4 GABRB2 TREX2 CHD6
CYP26A1 RGS17 RAB3D ACAN LGALS13 MC5R OTOR FBXO41 MYO15A FTCD PRKCG H4C7 HTR6 RPGRIP1L OR1A2 GDAP1 WDR4 CACNA1G PRDM11 SLC17A7 KCNB2 TBX6 AP4M1 FAM110B SERPINA6
GABRG3 RDH16 ADGRB1 BEND5 CDK3 TAS2R16 SARDH H2AP HOXB8 ZNF589 TCP10L CARD14 OR7C1 ATOH1 COL6A2 DGKQ JHY LOC102724652 CRYBA2 MLLT1 TRANK1 CPNE2 IL23A BNC2 SPHK2
IFNW1 RFX3 PRDM8 ARL4D DGKG MMP15 DNAAF1 PARP16 SCN10A PCDHB8 GRM4 MRLN GPR137 KCNQ3 ASGR1 MYO9B CCDC86 AANAT PPIL6 GPATCH2L RGSL1 GNGT2 LIMD2 CHRM4 MOSPD1
PRSS23 SERPINI2 SLC1A7 FGR WNT2B PLA2G2E PTGDR EVX1 CLXN MROH7 DOK5 ADCYAP1R1 HPX RFX2 PCDHA9 CFHR3 RAX COLEC12 GPR173 FOXJ1 LIN37 NPFF SLC7A4 NR0B2 JRKL
CCN5 RORC FOXH1 KRT37 PHAF1 APOBEC3G CYSLTR2 COL11A2 MMP24 FBXL12 CNPY3-GNMT GJA3 MAPK11 AUTS2 GDAP2 STXBP5L ZIC3 CCN4 DNAH2 HOXD11 TRAPPC6A E2F1 PKDREJ OBSCN IRF2BP1
LOC102723996 CRTC1 FABP6 COQ8B NPAS1 PCDHGA11 ABHD8 SAMD4B FGF6 LBP FSCN3 C8B MKS1 MS4A2 OR11A1 BAIAP3 ADAMTSL4 FGF3 CCDC9 KCNQ4 GJA8 MRPL37 TRHDE MMP19 HSF4
CD1E LSAMP COL1A2 PLEKHG5 HTR1D ZDHHC4 FPR3 NFKBIB AIRE GPALPP1 DNAJC11 GRM6 MIMS2 ARL4C DOC2A THAP3 CRYGA CST8 FST CA1 CCDC30 CSF1 ZC2HC1C PCDHB6 ZNG1A
CRHR2 ETV6 MS4A5 ACR STMN3 IQSEC2 CAPN10 CDIP1 ZKSCAN4 PLSCR2 BARX1 KCNQ2 TBL1Y ZBTB7B LOC107987479 CDX4 ERN1 CNTFR TEF PDE6A CABP5 SCNN1D CELA2B ZNF710 SLC1A6
CUX2 TLX1 LOC107985101 IRF5 PITPNM3 NEUROD1 PCDHGB5 HOXA3 TAAR2 ALLC GPR25 KRTAP2-3 KRT32 CMKLR1 DNAH9 FAM90A1 PCDHB12 FFAR3 SH2B3 EMILIN1 EEF1AKMT4-ECE2 ASIC4 TTC21B BUB1B PTPRT
DCLRE1B RNF43 PAX8 KRT12 IFFO1 ADAP1 VIPR1 SHH KIAA1549L CLDN9 NANOS1 PRRG3 CLDN8 AGPAT4 ELMO1 TSSC4 FSHR TREH E4F1 BRSK2 EMILIN2 ACTN3 B3GALT1 MGAM2 PTPN9
NR5A1 GABRA3 GPR15 ADM2 ZBTB39 CYP2A13 CCIN FGFR4 PDGFRL SEC14L4 IL1B SPATA17 FMOD RLBP1 ZNF701 XRCC3 ADCYAP1 PRDM14 NPBWR2 RAB36 MOGAT3 CD300C CD1C ABI3BP ADGRB2
PPP2R3B KLK15 GP9 FOXC2 ATP8B3 TBX4 DCAF4 DCAF11 IL5RA ISOC1 TRIM13 CNGB1 NPVF IL1R1 SPIN2A SCN2A USP29 PPM1E ELL CCR8 SLC16A8 IRAK3 MYBPH AKAP3 HESX1
NFATC4 AMPD1 ADRA2B TEX14 DGKI SLC68A1 MADD DLX5 KCNQ1 ATF7IP2 SNAPC4 BFSP1 FAM234B RSPH14 AGAP2 CDKL3 CADM1 WNT3 MARK2 RASA3 SSTR3 ST7L ST8SIA3 GRID2 AGK
REEP2 ABCG4 CTXND1 SLC66A3 TTPA EMSY PRDM16 PAX4 SCN9A MMP23B C8G CHD9NB MRPS18A GID4 PEX5L CD1B FGF21 ZFP37 AMELY ODAD2 CA5A CCNP SLC38A12 DNASE1L2 TRPV2
ADAMTS7 SLC13A4 TCEANC2 TAAR5 INSL6 CAMKV TERT KLHDC8A CACNA1H NTNG2 CELF3 RGL4 RSBN1 SPI1 PSME3IP1 POU6F1 OR3A1 FRY MTNR1A DNAI1 CPTP CDH20 NANOS3 ANGPTL2 SPAM1
TMEM121 RBM15B CDC42EP2 DEPTOR KLK1 HAO1 P2RY4 SLC25A17 UBOX5 TIMM50 CCDC87 MPP2 ZNF221 TAS2R10 PIAS4 UBE2L6 CSRNP3 PDE4A GNG4 PTGDR2 PDZD7 CRY2 MAP3K10 SLC17A4 EFNA2
AKT2 RASGRF1 ZNF141 LRRC36 UCP3 PCDHGA3 BTNL3 NFKBIL1 CHRNA4 NOX3 HTR3B B3GALT5 ZIM3 COL5A2 FNDC8 INA STEEP1 USP27X OPRK1 PAPSS2 PARD6A OR7A17 SCG2 PRSS16 AMBP
HS3ST3B1 PDE1C PLCB2 SLC14A2 CES1 GJD2 GNRHR PCDHB13 NEUROD4 GH2 ST18 P2RX6 OR1E1 SYP MC2R ADAM20 CCDC40 CA7 SLC17A2 CTRL FCAR PCDHA6 DUSP28 HRH2 GRK3
GPR27 BTNL2 ZKSCAN3 PTGIS GSTT4 CLDN6 SOCS4 BEGAIN SPANXA1 APOBR KATNB1 PKD1 KCNA10 ZNF174 SLC6A12 MYL7 CER1 FAM174B PTPN7 IFT140 ZNF787 PREX2 GFRA2 HSFX2 PDCD1
SCN3A SH2D3C SLC2A4 GRTP1 BMP15 CCL1 CCKAR SCRT1 CHRNA3 VCY1B GNAT2 VTCN1 HLA-DRA FAM76A PSMC3 LIM2 ZNF202 GCNT4 ZNF287 TOP3B TRPC6 IGFBP2 RAD51B RARA LMX1B
DYRK4 GRIN2B OXT CYB5R5 ANKRD46 C5AR1 CHRNB4 BCAM TRIM49D2 C5AR2 FSCN2 ALOX5 BPY2B AKAP5 ADAM18 HOXC4 ANXA9 GINS1 AFF2 FGF5 EFEMP2 CPSF4 GPR50 PGR CACNA1B
MED27 FAM184A CFAP46 OR7A5 TAF1C MAPK8IP3 GPRIN1 CHIA UBQLN3 THBS2 ACTL8 MMP27 ATP2A3 ZBTB48 GPR32 KCNE1 OTUD7B OR7E24 OCM2 SAMSN1 GLI2 REC8 CASS4 BTG4 CD86

Decreased expression (1000):
KRT14, HSPB1, ANXA3, SLC25A46, MSMO1, MYC, RGS2, LRP10, IARS2, CDPF1, DSG2, PLK2, ASCC3, BAG3, YME1L1, SLC35F2, CREG1, UFM1, ZBTB35, CLTC, KHDC4, ACOT9, VDAC1, ELOVL6, CDK7,
ZBTB11, OAT, JPT1, ARL6IP5, TM9SF3, UBA3, KRT17, CAMLG, AHNAK2, PIGG, CMPK1, EPRS1, ZDHHC6, COL17A1, STOM, CLOCK, MPZL1, UROS, CTSL, DHRS7, HEATR1, NDUFS5, GFUS, SLC39A6, TARS1,
CCT3, KRT10, TXNDC9, CAP1, GTPBP8, SKIC3, JTB, WDR11, KCNK1, FKBP3, KRT7, TARBP1, PPP2CA, FHL2, KCTD3, PDCD6IP, SPRR1B, PYGL, IDI1, ABI1, SKIC2, ARL5A, ALDH9A1, TFB2M, VPS4B,
DHX29, YRDC, MTPAP, ST6GALNAC2, DYNLT3, DDHD2, RFK, KIF14, SUCLG2, TRAPPC3, SHOC2, COPB1, FSTL3, FABP5, STUB1, PUF60, HACD2, AKIRIN1, MAP7D1, TCERG1, ITPRID2, RDH11, HSP90AA1, EXOC1, PSMD10,
PPIC, MRPS15, RPL36AL, TGFBR2, DDX5, TUBB6, CRK, GTF2A2, ZMPSTE24, YTHDF2, YTHDC1, RTRAF, INPP4B, S100A2, TSNAX, NEK7, PFKP, MT2A, PIGH, GOLGA4, IL18, KDSR, NDUFB1, ITGAE, DNTTIP2,
SERPINB6, PPCS, MRPL33, ACTR10, KIF5B, BLVRA, SLIRP, SKP1, PPP2R2A, CHPT1, DDX46, G3BP2, ANXA5, USP8, ORMDL2, CCT6A, ASAP1, EBNA1BP2, ITGB6, MTMR6, COMMD3-BMI1, PCBD1, ADRB2, LDHD, ABCE1,
PTGES, NSA2, TMEM267, PCNA, MICU2, ASAH1, SLC22A5, BIRC2, WDR82, PIK3R4, TXLNA, RAB4A, GGNBP2, SLC30A9, AKT1, YWHAB, ARPP19, DNAJC1, EIF3I, POP5, LPGAT1, AVPI1, LAMC2, LYSET, HSPA4L,
NEMF, WAC, HSPA1A, TRAPPC8, SERINC1, KRT6A, UQCRC2, ERBIN, REXO2, ACSL3, CHD1, CCDC6, EFNB2, BCL10, OXCT1, SYNGAP1, BICD2, RSAD1, DLGAP3, LOC102724428, BMS1, RALB, HNRNPF, PARP4, BAZ1A,
KRT16, EZH2, GNG12, PEBP1, ZZZ3, LRBA, UPF2, ACTR3, NHP2, PJA2, MSN, WSB2, ACBD3, LAMB3, CD58, OXA1L, CTSB, BECN1, MOAP1, ATP6V0E1, LAMTOR3, SMAD2, CDC123, MARCHF7, KANSL1,
TOR1AIP1, SRP72, ETNK1, SREBF1, SEC24A, MRPL3, SAR1B, EMC6, CAPZB, CMC2, CNDP2, ZMYND11, DNM1L, RETREG3, DUSP14, TLCD3A, DSC3, NPR2, STAMBP, CTR9, COQ2, ANP32E, CLIP1, CD81, MTDH,
UBP1, TOMM70, ATP5MJ, PDZD8, TSPO, MIS12, PALS1, SPTLC1, SUB1, PRPS2, SSR1, RPS27L, TMEM168, TOR1AIP2, MGST3, ENOPH1, SACS, SREK1, ITGA6, LUC7L3, RSRP1, ATP6V1G1, SERPINE2, ANKRD17, CAPN7,
WASHC4, WDR12, GALNT15, USP33, CCNI, CLIC4, RAI1, CRTAP, TAF9, SUMF2, ZC3H15, RCOR3, C1GALT1, SERPINB1, TJP1, GALE, SLC35D2, EIF4B, DECR1, FXYD5, IGFBP7, GALNT2, SNRPE, SRSF2, IARS1,
ALG8, PTPN12, SH3D19, RNPEP, ISG20L2, EMC7, ATP1B3, ACTG1, UTP3, RRAGC, TMEM87A, XPO1, ATG9A, SLC27A2, FAM53C, FAM20B, ACTN1, B2M, PRKAG1, OSBPL1A, CD151, TDG, SLTM, UQCRQ, RETSAT,
LARS1, HNRNPR, NOL8, TOP2B, GNL3, NUCKS1, ATP5F1A, OXSM, MITF, BZW1, CLPX, SACM1L, TMBIM4, CASP7, TRIM16, TERF2IP, SOX15, HNRNPK, RPL36, MIDEAS, RCOR1, DMXL1, ATF6, CAVIN2, CNIH1,
SEC16A, DHTKD1, EPPK1, MICA, PALLD, ATP5PD, NEDD4, MTIF2, CDC73, SMPDL3A, APPL2, NEDD8, KRT6B, MEMO1, PPA2, POLR2B, SRPRB, PRRG1, NIT2, UGCG, SLC19A2, PSMB4, RBBP7, GPHRA, SERBP1,
XPNPEP1, UBE3C, PRKAA1, NCOA4, BHLHE40, UBB, HIGD1A, PM20D1, TIMM9, CD164, CLTB, BTN3A2, ANXA7, MVP, CNOT7, RHOA, GMDS, TMA7, TIGAR, ACY1, UTP11, LYPLA1, YIPF5, TNPO1, CDC42SE1,
COX7C, USO1, PLEKHA1, NUDT9, COX5B, PRDX1, NRBF2, IL6ST, MGST2, SET, KLF5, ANO10, BCLAF1, ATP5IF1, KBTBD11, DDTL, SOCS6, COMMD8, SPCS1, RAB7A, SECISBP2L, NARS1, MRPS16, TMEM50A, RIOK3,
GOLPH3, DMAC2L, SOAT1, TMSB4X, AKTIP, TMEM184C, ATP6AP2, EAPP, PPIP5K2, EIF5B, EHBP1, TIPARP, PIK3C2A, PRPF18, SEC23A, IMPDH2, LOC128125822, TMED3, SLC25A44, CLCN3, CHUK, CD46, CSK, TIMM13, MNT,
ASDURF, IPO7, GCSH, DNAJB1, CORO1C, TMX1, PAQR6, YIF1A, MAP7, PHYH, SKAP2, TSPYL1, TNFRSF10B, IRX4, TMEM33, TRIP12, NAA15, MST1R, ANP32B, IMPA1, ZNF106, TOMM20, GPATCH2, LXN, KRT81,
MAN2B2, H2AZ1, NCK2, SLC25A3, SLC6A15, DYNC1H1, GSK3B, GPM6B, NAE1, SULT2B1, CXCL13, PLIN3, XPOT, NDFIP1, TMED7, GCNT1, IBTK, PFDN1, IDE, TBP, PUM1, GALNT1, RNF103, GNL2, HPS5,
CCNA2, NME2, NSMAF, CDKN2AIP, NDEL1, WDR43, RPS27A, CSNK1A1, DENND10, TM4SF1, PHLDA2, AKAP11, SRRM1, UQCR10, SIGMAR1, NOLC1, SPOP, PRPF39, SEMA4D, HNRNPDL, NDUFS2, CHMP4B, TBCA, TRIAP1, NAA35,
PROCR, UTP20, DUSP10, SNX24, MAP4K4, ADI1, PRELID3B, SMG8, ANAPC5, RPRD2, PSMA3, KIAA0232, RABAC1, MAGT1, CAB39, FBXO7, PITRM1, SERPINB3, TMOD3, SF3A1, MEX3C, PRKAR1A, PON2, MICAL1, CHMP7,
UAP1, UQCRH, AFG3L2, ETFB, JMJD1C, PRMT3, PMP2, DNAJC9, RLIM, DSG3, MYO6, TYRP1, LGR4, MRPS30, ISCU, GRSF1, NPM1, TMCO1, LANCL1, EFNA1, RNF11, ENDOD1, MLANA, NUP54, EIF4EBP3,
PMF1-BGLAP, GDI2, TM9SF2, GRAMD2B, S100A9, UBAP1, TAC4, CCNG1, HEXIM1, ARPC1B, MYO1E, GOLGA8A, ZNF185, SEC31A, RAB5A, SNAPC1, MAP1LC3B, PIR, MISP, ELL2, LTBR, ABHD2, LANCL2, GPBP1L1, MYCBP,
PTER, NDUFA3, POTEF, IGF2R, LRRC8E, SKIC8, SPG11, PLCB3, HARS1, SLC52A2, HDAC1, SPAG9, CNRIP1, NNT, PABPC3, HADHA, ATOX1, STK25, HMG20B, ECHS1, G3BP1, ABCB7, MID1IP1, URM1, COMMD3,
PIGF, LDHB, WDR1, NDUFS4, TMEM185B, GAPVD1, NEFH, RPS26, PTPN13, LSM1, KPNB1, NME4, YAP1, ARID4B, HNRNPH2, CLNS1A, TOM1L1, UBA2, MCAM, GIPC1, DCAF6, OLA1, LAMC1, CRYL1, RBBP6,
RPS15A, ALDH3A1, NDUFC1, PINK1, KPNA4, DNAJC10, MEAF6, LGALS7B, SLC6A14, NOC3L, CLN5, PIGB, LBR, SPATA20, DIMT1, PWP1, LIMA1, FRS2, DTD1, ALDH18A1, CAPZA1, QDPR, CLK4, F2RL1, CYP51A1,
MAPK9, KMT5B, SRSF3, ZC3H11B, COX5A, EGFR, PPP6C, RIOK2, LSM8, NFIB, RPS6KA1, MCL1, FNTA, GTF2H5, H3-3A, LOC124907782, NDRG3, EIF2S1, TPR, NEK9, ZDHHC24, COX6C, AHCTF1, RBM25, WAPL,
BMAL1, HSD17B7, DCBLD2, S100A11, RNMT, RPN2, SMTN, TMEM147, RPS29, ZMAT3, UQCR11, EIF3A, GOLGA7, PPID, KARS1, NBR1, CTPS1, CLTA, OGFOD1, CDA, RNF103-CHMP3, RPS8, BAG5, RPRD1A, TWF1,
TSPAN3, SLC30A1, SLC41A3, SSB, VCP, RPP40, APOBEC1, BPNT2, ITCH, NUBPL, NPC2, SFPQ, HINT1, NR2F2, RABGGTB, FLRT3, KIF23, NMD3, ERGIC2, OSTM1, STAT3, LY75-CD302, POLD4, NFS1, LIN7C,
BACE2, RPS6KC1, RPL35, ENDOG, DHX15, RTCA, PPP1R11, ZNF24, YTHDF3, GALNT11, ESF1, ARMCX6, LRPPRC, MKNK2, TMEM134, ACSF2, ENTREP3, BUB3, CCDC59, MSRB2, UCKL1, TM7SF3, GZMK, PAIP1, DSG1,
CBX3, BNIP2, MACF1, LOC128966597, CNPY2, MRPL19, VAMP8, LDLR, CAV2, COBL, GPR87, NCBP2, DNAJB14, CLINT1, RPN1, SMYD2, FOXC1, SPRR1A, NDUFB3, MTUS1, ATP5MC3, SPRR2B, TMEM14A, SLC44A4, RBM3,
NUP58, RNF220, POLG2, MAP4, OSMR, TFF1, SSH3, SCAND1, ALG6, DRAP1, CLCA2, PSMG1, COX6B1, ACSL1, IGBP1, PPIG, RPS6KA3, ARPC5L, MPPE1, DYNLL1, DHCR7, MANSC1, CSE1L, PTGDS, TRAM1,
TOMM6, TMEM106B, PPP1CB, C1QBP, FSTL1, CDIPT, TBC1D4, MAK16, TIMP4, TIMM17A, TMEM9B, DECR2, MRFAP1L1, AREL1, SORD, GRINA, CLIP4, UQCRFS1, TCF12, DPY19L4, SUCO, DERA, MRPL24, ODAM, COX7B,
PSMA4, MTX1, VIM, NT5C, BCL7B, GRB14, LAMTOR2, RBM15, F2R, BCAR3, FASTKD3, ZNF672, PTPN11, MMP24-AS1-EDEM2, FLG, NDUFA1, PIAS3, TSPAN14, TNFSF10, SLC16A4, RPL27A, AGMAT, ATP13A1, PGM1, LDLRAP1,
FERMT1, PPA1, TAX1BP3, PLP1, GOLM1, SLK, BRD2, PPP3CA, MED13, SLC46A3, REEP5, FGFBP1, NDUFS1, PRKCH, PEX11B, EXOC5, ADAM10, TESC, ISCA1, S100A7, RSU1, TASOR2, MYZAP, VPS4A, RPL14,
SGCB, SERINC3, GYG1, TM2D1, PPP1R13L, FLNA, GTPBP4, ARFIP2, TYR, FRAT2, SLC30A5, GNAI2, ATMIN, PPP1R12A, SEC11A, NT5C2, PSMD12, SLC35A5, CDK6, DCTN3, ATP5F1D, RBFA, SESN1, HAUS4, TSPAN1,
OSBPL8, PPP1R8, CGGBP1, FRMD4B, IMPA2, NDC1, CHEK2, LIPG, CTSC, NMRK1, EIF3E, RPL17-C18orf32, RPL39, RAB22A, PFAS, CDK4, LGALSL, ATP5F1C, APOO, RPP38, CAPNS1, VPS26A, PRSS2, TAF7, EID1,
KPNA2, P4HA2, SCD, CYTL1, LY6D, RTCB, MED23, TDRD7, TRPC4AP, AKAP10, JARID2, BUD23, SEC24B, MRPS27, THOC2, PLAC8, MUL1, COQ10B, MRPS33, ELOF1, SOX9, USP14, ZNF587, RUSC1, F3,
HSD17B12, EPHA2, EIF4E, CCT4, PABPC1, CSNK1G3, RXYLT1, RAB32, CASP6, PCYOX1L, MAPKAPK2, ARL10, MFSD1, RLF, RPS27, ARMC1, SLC39A4, RPL13A, S100B, PCDHB16, HNRNPA2B1, ARL6IP1, HSPA8, DAZAP2, STX16
